Hepcidin Promoter-Associated Acetylation Hdac3 GSE100608 1
Mus musculus, Enrichr library RNAseq Automatic GEO Signatures Mouse

Study: GSE100608
Set type: genes differentially expressed between conditions of a GEO RNA-seq study

Up-regulated or higher (250):
2010003K11Rik, Aass, Abca1, Acox1, Acp3, Adcy1, Adgrf5, Adrb2, Aff4, Ahr, Apcs, Arhgef26, Tat, Atl2, Atp6v0a4, B3galt1, B4galt1, Bcl2l1, Bcl3, Bclaf1, C3, C9orf72, Carmil1, Ccl6, Ccn2,
Cd14, Cd28, Cd300lf, Cdkn1a, Cebpd, Cep85l, Cers6, Cfap43, Cfh, Chac1, Chd9, Chuk, Cldn14, Cnbd2, Cobl, Col4a1, Cpne8, Ctsl, Cxcl1, Cyp3a13, Ddit4, Ddx28, Ddx3x, Ddx5, Dennd2b,
Dnajc12, Dpp9, Eci2, Efna1, Lbp, Eif1a, Ell, Epb41, Errfi1, Esam, Etnk2, Ets2, Fas, Fbxo31, Fga, Fgb, Fgg, Fgl1, Fh1, Fkbp5, Flot2, Flt1, Fmo5, Fn1, Fus,
Gadd45g, Gan, Garem1, Gde1, Gfra1, Ggt6, Gm10309, Gm15801, Gm20775, Gm8783, Gnl2, Gpc4, Gpcpd1, Gpt2, Grn, Gsdmcl2, Gtf2a2, H3f3b, Hcar2, Heatr1, Hdc, Heg1, Hip1r, Hipk3, Hp,
Hpx, Igfbp1, Il13ra1, Il17ra, Il1r1, Il1rn, Inhbb, Insc, Irak3, Itga2, Itgb3, Itih3, Itih4, Jam2, Jmjd1c, Kansl1, Kif5b, Kyat1, Lcn2, Ldha, Lepr, Litaf, Lrg1, Lrp6, Lrrc8a,
Lurap1l, Map1lc3b, Map2k4, Map3k1, Map3k6, Marchf6, Mat1a, Mctp2, Megf9, Miga1, Mocs1, Mrap, Ms4a6d, mt-Nd6, Mt1, Mt2, Myd88, Nedd4l, Nek7, Nfil3, Nnmt, Nopchap1, Nos1ap, Nrp1, Orm1,
Orm2, Osbpl11, Pakap, Phf20l1, Pid1, Pik3ap1, Pim3, Plscr1, Pnp, Pnpla2, Pnrc1, Pole4, Ppip5k2, Prg4, Prmt2ip, Pros1, Prr16, Ptp4a1, Ptpn1, Ptpn2, Ptprj, Pzp2, Rab18, Ralgapa2, Rapgef2,
Raph1, Rasd1, Rcl1, Retreg1, Ripk1, Rnf103, Zfp36, Ror1, RP24-560O24.2, Saa1, Saa2, Saa3, Sat1, Sds, Sdc1, Sdc4, Sdsl, Sebox, Sec14l4, Serinc3, Serpina3c, Serpina3f, Serpina3m, Serpina3n, Sf3b1,
Sgms1, Shld2, Skil, Slc10a2, Slc10a6, Slc13a5, Slc16a5, Slc16a6, Slc22a5, Slc25a15, Slc25a25, Slc25a51, Slc30a5, Slc37a1, Slc38a2, Slc39a14, Slc41a1, Slc41a2, Snx10, Xdh, Spin1, Sptlc2, Srsf3, Steap4, Sult1d1,
Susd6, Tacc1, Tacc2, Tdo2, Tent5b, Tgm2, Tgtp1, Thbd, Tifa, Tiparp, Tmem181b-ps, Tmem87b, Tnfrsf1a, Tnip2, Ttll4, Ttpal, Tubb6, Txnrd1, Ube2g2, Vcam1, Vdr, Wdr45b, Wsb1, Yod1, Zmiz1

Down-regulated or lower (250):
0610030E20Rik, 1600014C10Rik, 2510002D24Rik, 2610528J11Rik, Aagab, Abtb2, Acot3, Acsl3, Adh6-ps1, Adipor2, AI464131, Alpl, Angptl8, Ankrd9, Apol7a, Aqp11, Aqp8, Arhgef16, Arrdc3, Atat1, Atg101, Atpsckmt, Bcar1, Bcar3, Bcat2,
Bco2, Bid, Bloc1s5, Bok, Brd3, Btnl9, Ca5a, Cacybp, Ccdc166, Cdc14b, Cdpf1, Cfap20, Cgn, Chst7, Cldn1, Cldn3, Clec14a, Cnmd, Cnpy4, Cxcl12, Cxxc5, Cyb561a3, Cyb5d2, Cyp2a5, Cyp2u1,
Cyp4b1, Cyp7a1, Dapk2, Dcaf17, Dclk3, Dcun1d4, Depdc7, Dgat2, Dgcr8, Dhrs3, Dhrs7l, Dkc1, Dnaaf9, Dusp12, Enpp5, Erg28, Eva1a, F3, Fahd1, Fam13a, Fam20c, Fasn, Fbxo21, Fdft1, Fdps,
Fez2, Fkbp4, Gask1a, Gatm, Gm18776, GM9747, Gnpda1, Gpd1l, Gprin3, Grb7, H2az2, Harbi1, Hba-a1, Hba-a2, Hbb-bs, Hbb-bt, Hdhd3, Hes6, Hhex, Hjurp, Hmgcr, Hmgcs1, Hsd3b3, Hsd3b5, Hykk,
Igfals, Insig1, Kank1, Kank2, Kdr, Keg1, Klhl22, Lcmt1, Ldlr, Lgr5, Lhfpl2, Lhx6, Lipt2, Lpin2, Lrp2, Lrrc3, Lsm10, Madd, Mast3, Mblac2, Mcm10, Mid1ip1, Mief2, Miga2, Mindy4,
Mlxipl, Mn1, Mogat2, Mrpl12, Mterf4, Mtfmt, Mtfp1, Mtnr1a, Mvd, Mvk, N4bp2l1, Ngef, Ngrn, Nhsl3, Nmrk1, Nmt2, Npc1, Nr1d1, Nr1i3, Nr3c2, Nrep, Nudt16, Nudt16l1, Ocln, Olfml1,
Orai3, Ormdl1, Osgin1, Paqr7, Pde9a, Pdgfa, Pgpep1, Pigyl, Pllp, Pnkd, Pold2, Pomgnt2, Ppcdc, Ppcs, Ppdpf, Prkd3, Prss8, Psen2, Psmg3, Pstk, Pxylp1, Pycr3, Rab3a, Rad51d, Rassf6,
Rassf7, Reep4, Repin1, Rgs12, Rhpn2, Rita1, Rnf181, Rnf186, Rorc, Rtkn, Sac3d1, Sc5d, Sdhaf1, Sdr9c7, Septin9, Sgf29, Sgms2, Sh2d4a, Sigmar1, Sirpa, Sirt7, Siva1, Slc19a2, Slc25a42, Slc2a2,
Slc2a5, Slc35d2, Slc40a1, Slc46a3, Slc5a3, Slc66a2, Acat2, Sox5, Spsb2, Sptbn2, Srebf1, Ssbp3, Ssna1, Stard4, Stard5, Stbd1, Stx2, Sucnr1, Taok3, Tbc1d10a, Tbc1d13, Timcc, Tjp3, Tlcd2, Tmem120b,
Tmem131l, Tmem140, Tmem86a, Tmt1a, Tor1b, Tppp, Tprkb, Tradd, Ttc23, Tuba4a, Tubb4b, Tubb5, Txnl4b, Ube2h, Uimc1, Upk3b, Usp21, Vamp5, Vmac, Zfp385b, Zfp467, Zfp524, Zfp637, Zfyve1, Zfyve21
